# GSE200352_5_v_0_pparg_mouse

Organism: Mus musculus (genes given as human orthologs)
Source: Harmonizome dataset RummaGEO Gene Perturbation Signatures
Set type: gene perturbation
Association: gene-gene perturbation associations by differential expression of genes across RNA-seq samples from NCBI GEO
Measurement: gene expression by RNA-seq

f lf ko liver gender female hepatocyte specfic ppargamma 16 weeks control diet (34 weeks) disease state healthy mouse vs f n ko liver gender female hepatocyte specfic ppargamma 16 weeks high fat diet (18 weeks) followed cholestrol fructose disease state non alcoholic steatohepatitis (RummaGEO, )

Increased expression (297):
ABCG2, ACOT9, ACVRL1, ADAM11, ADAMTS2, AHCYL2, AHNAK2, AJAP1, ALAS2, AMDHD2, ANXA2, ANXA3, ANXA5, ANXA7, APOC2, AQP4, AREG, ARHGAP10, ARHGAP18, ARHGAP19, ARHGAP9, ARL8A, ARMCX2, ARPC1B, ARPP19,
ARSI, ATP1A3, ATP6V0D2, ATP8B4, AURKB, B4GALT4, BASP1, BHLHE41, BOK, BTC, CA13, CALM3, CAPG, CC2D1B, CCDC122, CCDC3, CCDC34, CCDC80, CCL2, CCN1, CCNB2, CCNG2, CD207, CD63, CD74,
CD83, CD84, CDC20, CDC42, CDCA5, CDH23, CDIN1, CDSN, CH25H, CHCHD6, CHMP2B, CHRM3, CKAP2, CKAP4, CKB, CLDN1, CLEC7A, CLN6, COL1A1, COL1A2, COL3A1, COL4A1, COL4A2, COL5A2, CPXM1,
CRISPLD2, CSRP1, CSTB, CTPS2, CTSS, CXCL14, CYBB, CYP27B1, DBN1, DCK, DHX58, DNASE2, DOCK8, DUSP19, DYNLT2, E2F2, EFCAB3, EID1, EIF4E3, EIF5B, ELF3, EMILIN1, ENPP5, ENTPD2, EPHX1,
ERCC6L, ERLN, EVI2A, FABP4, FAM131C, FAM25A, FCGR1A, FKBP1A, FKBP9, FREM2, FSTL3, FUCA2, GALNT10, GAS2, GAS6, GAS7, GDF6, GIMD1, GJB3, GMCL1, GNA15, GNB1, GPC1, GPC2, GPNMB,
GPR31, GRAMD1B, GSKIP, HAUS8, HEXA, HEY1, HEYL, HLA-DMA, HPRT1, HTRA1, IER5, IFNGR1, ITGB5, ITM2C, JPT1, KDELR3, KIF20A, KIF26A, KIF2C, KIF3A, KIFAP3, KRT8, LCP1, LGALS1, LGALS3,
LGALS3BP, LGMN, LIX1L, LMNB1, LOX, LOXL1, LPCAT2, LPL, LRRC8B, LRRN2, LY6D, LY6E, LY9, LYN, MATK, MATN2, MCL1, MCM2, MCM5, MEOX1, MGP, MICU2, MLKL, MMP12, MMP13,
MMP2, MPP1, MS4A7, MTNR1A, MXRA7, MYH15, MYO1F, NAF1, NALF2, NANS, NCF2, NCKAP1, NCKAP5L, NES, NEURL3, NFKB2, NIBAN2, NUCB2, NUPR1, OLFM3, OLFML3, OMD, OTULINL, OXCT1, P2RY6,
PACRG, PAK1, PAPSS1, PARD6B, PDCD1, PDE6D, PDGFA, PDGFB, PDGFRB, PFN2, PITPNA, PITPNM3, PKM, PLD3, PLEK, PLK4, PMEPA1, PPARG, PPFIA4, PPT1, PSAP, PSMD8, PTN, RAB34, RALGPS1,
RARRES1, RBM43, RBP7, RCN3, REXO2, RGS10, RHBDL3, RTN4, S100A4, S100A6, S1PR2, SASH3, SCN8A, SDCBP, SEC11C, SELENON, SERPINE2, SFTPD, SHCBP1, SHROOM3, SIRPA, SKA1, SKA2, SKAP2, SLC10A2,
SLC18A1, SLC29A3, SLC48A1, SMIM38, SMPD3, SOX4, SPARC, SPINK1, SPON2, SRPX2, SRXN1, STMN1, SYNPO2, SYTL4, TACSTD2, TAFA1, TAFA5, TCEAL9, TGFBI, TICAM2, TIMP1, TIMP2, TLE3, TMEM176B, TMEM237,
TMEM43, TMEM86A, TMSB10, TNFSF13B, TNNI2, TPX2, TREM2, TRIM47, TSPAN8, TUBA1A, TUBB3, UAP1L1, UBD, UPP1, VCF2, VILL, VSIR, VSTM4, WDR1, WFDC3, YWHAH, ZBTB9

Decreased expression (168):
ACOT12, ACP3, ADCK2, ADH7, AMIGO2, ANGPTL4, ANKRD9, ANKZF1, APBB3, APOA5, ATG2A, ATP13A1, BCL7A, BRD3, CABLES2, CACNA1D, CACNG2, CANT1, CAPN10, CATSPERB, CCNI, CECR2, CHD3, CHIC1, CHST4,
CNST, COL20A1, COQ10B, CPN1, CRTC2, CUX2, CYP17A1, CYP39A1, DCAF6, DESI1, DFFA, DIO1, DISP2, DLGAP1, DVL1, ECE1, EEF2, EHMT1, EIF4B, ELK4, ELMOD3, EPB41, EPB41L4B, ERCC5, FAM222B,
FBRSL1, FBXO31, FCER2, FMO4, FOXQ1, FRAS1, G6PC1, GAPDHS, GBA2, GDE1, GNL3, GOT1, GPR108, GRAMD1C, GRK4, GRPEL2, GTF2A2, GTF3C2, GYS2, HELB, HJURP, HNRNPL, HSPB6, HYAL1, IGSF21,
IL15RA, LGALS4, MAST3, MIEF1, MROH2A, MRS2, MTERF3, MTTP, MYCL, NR1I2, NR1I3, NRBP2, OPLAH, PANK1, PCBP2, PCDH20, PCK1, PHAF1, PHF7, PHYKPL, PIM3, PLAG1, PLBD1, PLCXD1, PLIN5,
PNPLA2, POLG, POLR1B, POLRMT, PPP6R2, PRELID3B, PRPF40B, PXMP4, QTRT2, RABGGTB, RABL6, RBM22, RGS16, RMC1, RUSC2, SAFB2, SALL1, SCNN1A, SEC31B, SEPSECS, SETD4, SH2B1, SH3GL2, SLC16A10, SLC19A1,
SLC19A2, SLC22A5, SLC25A15, SLC25A22, SLC25A45, SLC25A47, SLC25A51, SLC35E2B, SLC39A14, SLC3A1, SLC6A13, ST3GAL5, SV2C, TAF4, TAPT1, TCF25, TCF7L1, TCF7L2, TEDC2, TOMM40L, TPST1, TRAK1, TRIM24, TTC39B, TXLNG,
UIMC1, ULK1, UNC79, USP36, VWC2, VWCE, WBP1L, XYLB, ZCCHC4, ZFPM1, ZG16, ZNF221, ZNF23, ZNF276, ZNF629, ZNF653, ZPR1, ZSCAN26

Study: GSE200352
Link: https://rummageo.com/term-search?q=GSE200352
